Organism: Homo sapiens
Source: Harmonizome dataset LINCS L1000 CMAP Signatures of Differentially Expressed Genes for Small Molecules
Set type: small molecule perturbation
Association: gene-small molecule associations by differential expression of gene following small molecule perturbation
Measurement: gene expression by L1000 assay

Increased expression (43):
1060P11.3, ADIPOQ, AIM2, BAG2, CDKN2C, CFLAR, CKB, CLC, CLGN, COBL, CREB1, DDX3Y, EIF1AY, ENPP4, FABP4, GDF15, GNG11, GPX1, HERC5, IDO1, IFIT1, KDM5D, LAMP3, LXN, MAOA,
MID1, NIBAN1, NR2F6, PLCB4, PRKAR2B, PXMP2, RPS4Y1, SCGB1D2, SCGB2A1, SCGB2A2, SFRP1, SHOX2, SLC39A8, SLC7A11, SPINT2, STAT1, TBC1D31, THBS1

Decreased expression (26):
- ADGRG2 (adhesion G protein-coupled receptor G2)
- BHLHE40 (basic helix-loop-helix family member e40)
- C6orf62 (chromosome 6 open reading frame 62)
- CFI (complement factor I)
- CHI3L1 (chitinase 3 like 1)
- CLTB (clathrin light chain B)
- CTSB (cathepsin B)
- CTSO (cathepsin O)
- DCN (decorin)
- FDFT1 (farnesyl-diphosphate farnesyltransferase 1)
- IPO13 (importin 13)
- LYZ (lysozyme)
- MEOX2 (mesenchyme homeobox 2)
- MT1M (metallothionein 1M)
- NDRG1 (N-myc downstream regulated 1)
- NPTX2 (neuronal pentraxin 2)
- PDGFC (platelet derived growth factor C)
- PDIA3 (protein disulfide isomerase family A member 3)
- PLA2G2A (phospholipase A2 group IIA)
- TAGLN2 (transgelin 2)
- TM4SF1 (transmembrane 4 L six family member 1)
- TM9SF3 (transmembrane 9 superfamily member 3)
- TMEM70 (transmembrane protein 70)
- XIST (X inactive specific transcript)
- YME1L1 (YME1 like 1 ATPase)
- ZFP36L2 (ZFP36 like 2 zinc finger CCCH-type)

Gene set: BRD-K73368362_BIX-02189_HA1E_24_h_3.33_um
